LJP006 MDAMB231 3H-HG-6-64-01-10
Homo sapiens, Enrichr library LINCS L1000 Chem Pert

Set type: genes differentially expressed after treatment with a drug or compound
Resource: https://clue.io/

Up-regulated or higher (53):
ACSL1, ARID5B, BASP1, BCL6, BHLHE40, C3, CCL20, CD44, CD55, CEBPA, CEBPD, CEMIP, COL1A1, CRABP2, DDIT4, DLK1, FADS1, FTH1, GRB7, GREM1, HLA-DQA1, ID2, INSIG1, ITGB2, KLK7,
KRT81, LYN, LYPD1, LYST, LYZ, NEDD9, NFKBIA, NOTCH3, NR4A2, RGS2, S100A8, S100A9, SEMA3C, SIK1, SLC6A14, SLC7A1, SLC7A5, SPON1, SQLE, SRGN, TFAP2C, TGFBI, TNFAIP3, TYROBP, USP7,
XIST, ZFP36, ZNF331

Down-regulated or lower (52):
ABCA8, ACOT9, ACTN1, ADRB2, AKAP12, ALDH1A3, ARPP19, BIN1, BMP4, CCN1, CCN2, CD24, COL4A3, CSRP2, CXCL13, CYP27B1, DCK, DDX3Y, DUSP6, EIF1AY, FOSL1, FST, GOLM1, HES1, HMGA2,
HSP90AA1, IFI27, IGFBP6, ISG20, JUN, KDM5D, KLF6, KRT19, LPAR1, LTF, MAGEA3, MAGEA6, MID1IP1, MYC, NKX3-1, NPY, NRN1, PHYH, PLAAT3, PRKACB, PSD3, RPS4Y1, SERPINB2, SOX9, SPRY2,
TPD52, VPREB3
